Gene list: CRCGN015_MCF10A_48H:A21
Species: Homo sapiens
Database: Harmonizome dataset Carcinogenome Chemical Perturbation Carcinogenicity Signatures
Description: n-[4-(5-nitro-2-furyl)-2-thiazo?lyl]formamide 10.93 um perturbation at 48 h in MCF10A (Carcinogenome)
Set type: small molecule perturbation
Association: gene-small molecule perturbation associations by differential expression of gene following small molecule perturbation
Measurement: gene expression by L1000 assay

Increased expression (6):
PCK2, TSPYL4, TCFL5, HBA1, DNTTIP2, EPHB2

Decreased expression (11):
- HSPA1A (heat shock protein family A (Hsp70) member 1A)
- TSPAN4 (tetraspanin 4)
- NCK1 (NCK adaptor protein 1)
- VIM (vimentin)
- ANXA1 (annexin A1)
- PAFAH1B3 (platelet activating factor acetylhydrolase 1b catalytic subunit 3)
- SLC2A9 (solute carrier family 2 member 9)
- TM9SF3 (transmembrane 9 superfamily member 3)
- OVOL2 (ovo like zinc finger 2)
- PITX1 (paired like homeodomain 1)
- MTNAP1 (mitochondrial nucleoid associated protein 1)
